# GSK-2801

Organism: Homo sapiens
Source: Harmonizome dataset LINCS L1000 CMAP Chemical Perturbation Consensus Signatures
Set type: small molecule perturbation
Association: gene-small molecule associations by differential expression of gene following small molecule perturbation
Measurement: gene expression by L1000 assay

Increased expression (4):
- SNAP25 (synaptosome associated protein 25)
- HMG20B (high mobility group 20B)
- STAT3 (signal transducer and activator of transcription 3)
- MFSD12 (major facilitator superfamily domain containing 12)

Decreased expression (2):
CASP10, PAN2
